Gene set: FTO OE human GSE33870 sample 2665
Species: Homo sapiens
Database: Enrichr library Gene Perturbations from GEO
Study: GSE33870
Set type: genes differentially expressed after knockdown, knockout, mutation or overexpression of the named gene
Resource: http://www.ncbi.nlm.nih.gov/geo/

Up-regulated or higher (315):
ACADM, ACLY, ADI1, ADRM1, ALDOA, ALYREF, ANXA5, ANXA7, ARL6IP5, ARPC3, ATP5F1B, ATP5F1E, ATP5MC1, ATP5MC3, ATP5ME, ATP5MG, ATP5PB, ATP5PF, BATF3, BEX1, BNIP3, BNIP3L, BOLA3, C12orf75, C19orf53,
C1QBP, CCAR1, CCT7, CDKN2C, CFAP36, CFL1, CHCHD1, CIAO2A, CKB, CLTC, CMC1, CMTR1, CNBP, COMMD8, COPS6, COX7B, COXFA4, CRNDE, CS, CSTB, CYB5R3, CYC1, CYFIP1, DAD1, DAZAP1,
DCXR, DDT, DDX24, DDX46, DEK, DEPDC1B, DHFR, DLEU2, DLGAP5, DNAJB11, DNMT1, DPM1, DSP, DYNLL1, ECHS1, EDF1, EI24, EIF1AX, EIF3K, EIF4G2, EIF5A, EIF6, ELOC, EMD, ENO1,
ETF1, EXOSC9, EZH2, FABP5, FBXL16, FKBP3, FTH1, FTH1P5, FTO, FTSJ3, FUBP3, GAPDH, GBE1, GHITM, GLOD4, GMNN, GNG10, GOT2, GPX1, H2AZ1, H2BC12, H3P6, H4C3, HDAC1, HIF1A,
HIGD2A, HMGN1, HMGN3, HNRNPA1L2, HNRNPA2B1, HNRNPA3, HNRNPC, HNRNPK, HOXA9, HOXC6, HSD17B10, HSP90AA1, HSPE1, ID3, IFT25, ITM2B, ITPA, JTB, KCTD12, KHDC4, KHDRBS1, KIAA0894, KIF11, KIF20A, LAMTOR1,
LAMTOR5, LAP3, LBR, LDHA, LOC728825, LSM3, LSM7, MAD2L1, MAGED1, MANF, MAPK1IP1L, MARCKSL1, MATR3, MEA1, MIF, MIR1244-3, MMADHC, MRFAP1, MRPL9, MRPS7, MT-CO3, MT1HL1, MT2A, MTCH2, MTX1,
MYH10, MYL12A, MYL6, NAA38, NAA50, NACA4P, NAF1, NAP1L1, NAXD, NBPF14, NBPF15, NBPF9, NDUFB11, NDUFB2, NDUFB8, NDUFB9, NDUFS6, NEAT1, NME1-NME2, NME3, NOP56, NORAD, NRAS, NUCLEOLIN, NUF2,
ORMDL2, OST4, P4HB, PABIR2, PABPC4, PARK7, PARP1, PCLAF, PCNA, PDZD11, PEG10, PFDN5, PFN2, PGAM1, PGK1, PHB1, PLS3, POLR2E, POLR2F, POLR2I, POLR2J, POLR2L, POP5, PRDX4, PRELID1,
PRKDC, PRPF8, PRR11, PRRC2C, PSMA1, PSMA7, PSMB1, PSMB3, PSMB4, PSMB6, PSMC1, PSMC4, PSMC5, PSMD2, PTGES3, PTMAP5, PUM1, RACGAP1, RAI14, RAN, RB1, RBM3, RBX1, RCC2, RHPN2,
RPA3, RPL10A, RPL11, RPL26L1, RPL27, RPL36, RPL39, RPL5, RPL6, RPLP1, RPLP2, RPS13, RPS14P3, RPS15A, RPS21, RPS25, RPS26, RPS27L, RPS29, RPS8, RPS9, RRM2, SAC3D1, SCP2, SEC11C,
SEC31B, SELENOF, SELENOH, SERF2, SF3A3, SF3B5, SLBP, SLC35B1, SLIRP, SMIM30, SNHG1, SNRNP40, SNRPA1, SNRPD3, SNRPE, SNRPF, SOD1, SON, SPC25, SRP14, SRP9, SRSF2, SRSF9, SSBP1, STARD7,
SUMO2, TBCA, TCFL5, TIMM8B, TJP1, TK1, TMEM106C, TMEM123, TMEM14B, TMEM14C, TMEM167A, TMEM230, TOMM22, TOMM7, TPI1, TRMT112, TRMT5, TSPAN13, TST, TUBB4B, UBA2, UBB, UBE2A, UQCR10, VDAC3,
VPS25, WDR54, WDR82, WNT5A, XIST, XPO1, YARS2, YBX3, YEATS4, YWHAB, YWHAE, YWHAQ, ZDBF2, ZMYND19, ZNF680

Down-regulated or lower (285):
AARS1, ABCB10, ACTG1, ADAMTS1, ADSL, AHCY, ALDH2, ALDH7A1, ALDH9A1, AMD1, ANP32B, ANXA2P2, APOO, ARMCX2, ARPC1A, ARRDC4, ASH1L-AS1, ASS1, ATIC, ATP5MK, BASP1, BEX3, BOLA2, BRI3BP, C15orf61,
C19orf48P, CAMLG, CBX1, CCDC167, CCNB1IP1, CCNG1, CCNH, CDK1, CDK2AP1, CEBPA, CERS2, CFAP20, CHMP2A, CKS1B, CKS2, COPB1, COX5A, CSNK2B, CTNNAL1, CUEDC2, DAP3, DCAF6, DCTN6, DDHD2, DEGS1,
DENND6A, DHX15, DNAAF2, DNAJA2, DUT, DYNLT1, DYNLT3, ECI2, EEF1AKMT1, EEF1B2, EEF1G, EEF2, EEF2K, EIF1, EIF2S3, EIF3E, EIF3H, EIF3L, EIF4A1, EIF4A3, EIF4B, EIF4H, EPCAM, ERFE, ETFA,
FAM85A, FAU, FBL, FBXO17, GABARAPL2, GADD45A, GARS1, GATD3, GDE1, GDI2, GET1, GINS1, GLA, GLO1, GNAS, GNL3, GNPAT, GPX4, GTF3A, H1-10, HACD3, HAX1, HES4, HINT2, HIRA,
HMBS, HNRNPA0, HNRNPA1, HNRNPAB, HSPA1B, HSPA8, HSPD1, IARS1, IARS2, IFI30, INSIG1, IRX3, KARS1, LARS1, LDHB, LOC100507448, LSM14A, LSM6, LTA4H, LTAP1, LYRM1, MAP3K21, MCM2, MCM3, MDH2,
ME2, MELK, METAP1, MIF4GD, MORF4, MORF4L1, MRPL36, MRPL42, MRPS24, MRPS34, MRPS6, MT-CO1, MT-CO2, MT-ND3, MT-ND4, MTCH1, MTHFD1, MXI1, MYC, MZT2A, NAA20, NAE1, NARS1, NCKAP1, NDEL1,
NDRG1, NDUFA1, NDUFA13, NDUFA8, NDUFAB1, NDUFS5, NEFL, NETO2, NHP2, NMU, NONO, NOP10, NOPCHAP1, NPM3, NRARP, NUDT19, NVL, OAZ1, PA2G4, PABPC1, PABPC3, PDCD10, PDCD2L, PEBP1, PGM1,
PGRMC1, PHGDH, PHYH, PIGY, PLP2, PMAIP1, POLE3, POLR3K, PPIF, PPIL1, PPP1CC, PPP1R14C, PRC1, PRKAR1A, PRMT6, PRPS1, PRXL2A, PSAP, PSMA6, PSME1, PTDSS1, PTMA, PTTG1, PUS7, QARS,
QPRT, RAB6A, RABAC1, RAC3, RBBP7, RBPMS2, RPF2, RPL13A, RPL13AP6, RPL18, RPL19, RPL21, RPL27A, RPL3, RPL30, RPL32, RPL34, RPL36A, RPL37A, RPL4, RPL7A, RPLP0, RPLP0P6, RPS18, RPS24,
RPS4X, SAPCD2, SCML1, SDE2, SEC11A, SELENOS, SEM1, SEPHS2, SET, SETD1B, SHLD2, SIMC1, SINHCAF, SKP2, SLC16A14, SLC25A5, SLC35G2, SLC39A10, SMIM15, SMIM26, SMS, SNHG16, SNHG32, SNHG6, SNUPN,
SPCS1, SRSF1, ST13, STUB1, STXBP1, TCEAL8, TCEAL9, TERF2IP, TKT, TMA7, TMED2, TMEM98, TOP2B, TPT1, TRIP13, TSC22D3, TTC19, TUBA1A, TUBB6, TXNDC12, TXNDC5, UBA52, UBC, UBE2D2, UBE2S,
UNG, UQCRFS1, USP1, VAMP3, VKORC1, WDR12, XPOT, ZCCHC8, ZNF711, ZWILCH
